Organism: Mus musculus
Source: BioGRID ORCS
Library: Mouse Tumor Suppressor Gene (TSG) targeted library (Elledge, 2021) (CRISPRn, knockout, Cas9)
Format: Pool, phenotype screen
Genes scored: 472
Analysis: MaGeCK
Hit criterion: Score.3 (FDR) < 0.1
Study: Martin TD (2021), PMID 34529489

Hits (5):
- Ifngr2 (interferon gamma receptor 2): MaGeCK Score 4.03e-10
- Nf2 (neurofibromin 2): MaGeCK Score 3.5e-08
- Jak1 (Janus kinase 1): MaGeCK Score 4.45e-08
- Kirrel1 (kirre like nephrin family adhesion molecule 1): MaGeCK Score 2.23e-05
- Map4k3 (mitogen-activated protein kinase kinase kinase kinase 3): MaGeCK Score 6.36e-05

Screen: Regulators of SIINFEKL presentation in response to IFN-gamma in C57BL/6 mouse pancreas cells expressing full-length ovalbumin, Interferon gamma 20.0 ng
Hit genes are enriched in a population showing reduced  SIINFEKL presentation upon KO in the presence of IFN-gamma
Cells: C57BL/6 mouse pancreas cells expressing full-length ovalbumin (Pancreatic Cell Line)
Setup: Cytokine exposure, 16 Hours, Interferon gamma 20.0 ng
Phenotype: protein/peptide accumulation
